Organism: Homo sapiens
Source: Harmonizome dataset LINCS L1000 CMAP Chemical Perturbation Consensus Signatures
Set type: small molecule perturbation
Association: gene-small molecule associations by differential expression of gene following small molecule perturbation
Measurement: gene expression by L1000 assay

Increased expression (181):
FYN, HADHB, ANK2, RAP1A, IL6ST, HIF1A, ABCA8, TIPARP, MBIP, OLFML3, SSBP2, NUP88, RNF5, TMED5, MTRR, RNGTT, UBE2D1, SORT1, HCFC2, PPP2R5A, PIK3C3, MYL12A, KCTD12, MYL12B, DYNLT3,
ATP5PB, ACTL6A, RAB7A, TEAD1, PRP4K, SUPT7L, GDAP2, ASCC3, LEPROTL1, LY96, ACKR5, SLC19A2, ARMCX3, ISCU, CRIPT, DDR2, PRKAA1, ZDHHC17, PROS1, SGMS1, ATP6V0A4, GPN3, PIGA, SLC30A5, LIN7C,
C1orf50, NAV3, IMPA1, YIPF4, PIGK, SMARCA1, VAMP7, SEC24A, SNRNP27, BMAL1, ZBTB11, SLC25A46, PSMG1, UAP1, DCTN6, SRGN, GFPT2, SERINC1, ACTR3, LAPTM4A, CTH, ACSL4, FERMT2, EXOC7, EGF,
DDX11, RAN, SGCE, IST1, CXCL13, TMED7, LGALS8, RCAN1, SUCLG1, SEH1L, CLEC3B, PRPS1, PEG10, DCLRE1B, RAB5A, SLC25A16, LAMTOR3, GHR, ADCY7, TPST1, CLCN5, DOCK10, TOM1L1, TMEM59, ZCCHC8,
PRPSAP2, PGRMC1, TBC1D15, CMC2, ASS1, CRY1, PRAF2, ATP10D, VCPKMT, ARSJ, ATG2B, HMGCR, PLA2G15, LOC730101, MKLN1, BDH2, HSPA4L, ALDH6A1, IL1RAP, SH2B3, TSPAN3, SSX1, SLC16A7, INHBE, DNAJC12,
CRNKL1, KRT38, GOLGA5, BRIX1, GALNT10, DPYD, ATP6V0E1, UBE3B, POLR3F, DAB2, VPS8, INTS12, YPEL5, PTPN2, GABARAPL2, HBEGF, MCUB, CMA1, MYO6, ITGAV, TBC1D19, MAGEL2, CDK7, NEK7, PANK3,
LYRM1, C1S, ACBD3, SLC25A4, PCNX4, TAF11, CHORDC1, ZNF222, PREPL, UTP18, ZNF223, UBR7, PEX19, RDH11, DUSP12, GEM, PTPN21, ENTPD7, B4GALT4, TFRC, VASH2, UBE2NL, RAB33B, CRTAP, PSMG2,
NGFR, CHUK, WRN, IFRD1, SLC35B1, SEPTIN7

Decreased expression (281):
C1orf35, GPR132, TRAPPC9, TXNRD2, CTDP1, VAV3, POLM, THOP1, QTRT1, PDE4A, INPP5D, PPDPF, E2F4, INTS1, BCORL1, WDR73, ZNF446, MCM7, KCNJ6, PMAIP1, DOK3, SLC19A1, AGBL2, OPLAH, GPS1,
DEPDC5, TMEM161A, MZT2A, ACBD4, SLC25A10, IDUA, KRI1, PGAP2, ACR, SNAPC4, HSF1, AGTR2, RNF126, RFX1, PLPPR3, TUT1, SGTA, SIL1, FBXL6, GNAZ, ATP5F1D, FLNA, GJB5, LOXL3, ADAP1,
PACSIN3, SLC7A4, PTDSS2, JMJD4, RGS12, LRP3, GFM1, IDH2, LMNB2, OGFR, MRM1, NLRX1, TPSG1, ZC3H4, AIRE, SQOR, PYCR3, ZNF692, CROCC, SLC16A3, PLXNB3, SLC22A14, KRT36, HDC, TCOF1,
TELO2, NXPH3, RPP38, DRD5, FBXO41, PRR7, CLXN, ZNF771, ARHGEF16, SDF4, PILRA, MBD3, TRPV6, PRTN3, LAMA5, GPR157, FRY, PWP2, MST1, NAA80, H1-10, MYO16, CAPN10, CBX6, ADISSP,
TRABD, GJA3, FGFR3, CNN2, CLN6, TRHR, PGPEP1, KIFC3, TRMU, FBXL8, FAM153A, PRKCE, FKBP8, KCTD17, PRY, SCRIB, SIRT6, PARP16, XRCC3, ELANE, PEX16, CPSF1, PRKCSH, B4GALT2, KANK1,
REXO4, RASSF7, UBOX5, RUSC2, TMED3, EEF1A2, CTNNBIP1, TMED1, MMP17, SNRNP70, ZNF205-AS1, CDC37, SLC67A1-AS, SLC25A6, BAHCC1, CORT, DNAJC11, SLC25A22, ZNF592, PDE9A, ZFP36L1, SLC6A8, TSNAXIP1, C10orf95, PDLIM7,
GLB1L2, ZNF358, PIK3R5, CTBP2, RHBDD3, FAM174C, WNT5B, KAT2A, EFNA4, IRF5, STIMATE, SLC2A1, GRINA, DVL1, RHOT2, MEGF6, DGKQ, GPR12, MRPS34, PLEC, SSTR4, B3GALT5, HMBS, SPAG4, CCDC170,
CAPN11, PKP3, CD5, SMARCB1, BTBD2, ARSA, EPN1, GIT1, PARP6, CELA2B, RRP1, EPB41L1, MTAP, PRDM12, ABCB8, TLE5, MPIG6B, CSF3R, ANGPTL4, ADRM1, CHD2, FABP6, ZNF444, GRHL2, HEXA,
ZBED1, RANBP3, OR10H2, PRKAR1B, CHRNA2, SETDB1, FASTKD4, AZU1, EPB41, PICK1, NUP98, TEKT2, ACVR2B, ADGRG3, PPP1R17, CHRNB2, CDT1, PA2G4, CCL18, NBR2, ACTN1, DNAAF1, HMX1, CYB561D2, TCF20,
MPST, HOOK1, RNF123, E4F1, TSSC4, IFNA10, OSGIN1, LSR, BARX1, VARS1, NF2, C3orf36, TMEM121, PLN, ZNF787, NOC2L, EVPL, GPR137, SLC26A6, RAD54L2, MAPK4, TKFC, RECQL4, PTGES2, VILL,
POLRMT, A4GALT, RGS14, ENTPD3, CRYBB2, PES1, OXLD1, ALPG, RIPPLY3, GPX7, CCDC85B, MCAT, AKAP17A, INTS11, BMP7, NTHL1, THEM6, NUDT18, TSGA10, MNX1, OBSCN, FAAH, EIF4ENIF1, CLCN2, ZBTB48,
MMP28, TBC1D17, PPCDC, RAB25, CCDC9, LINC01587

Gene set: BRD-K64958595
